Organism: Homo sapiens
Source: Harmonizome dataset Tahoe Therapeutics Tahoe 100M Perturbation Atlas
Set type: drug perturbation
Association: gene-drug perturbation associations by differential expression of gene following drug perturbation
Measurement: gene expression by RNA-seq

Increased expression (100):
- NAMPT (nicotinamide phosphoribosyltransferase)
- VIM (vimentin)
- HIF1A (hypoxia inducible factor 1 subunit alpha)
- MYH9 (myosin heavy chain 9)
- CANX (calnexin)
- NPM1 (nucleophosmin 1)
- MT2A (metallothionein 2A)
- SPTBN1 (spectrin beta, non-erythrocytic 1)
- OGA (O-GlcNAcase)
- FLNA (filamin A)
- PABPC1 (poly(A) binding protein cytoplasmic 1)
- HNRNPA1 (heterogeneous nuclear ribonucleoprotein A1)
- HSP90AB1 (heat shock protein 90 alpha family class B member 1)
- HNRNPA2B1 (heterogeneous nuclear ribonucleoprotein A2/B1)
- VEGFA (vascular endothelial growth factor A)
- WAC (WW domain containing adaptor with coiled-coil)
- APLP2 (amyloid beta precursor like protein 2)
- FNDC3B (fibronectin type III domain containing 3B)
- HNRNPH1 (heterogeneous nuclear ribonucleoprotein H1)
- MAP4K4 (mitogen-activated protein kinase kinase kinase kinase 4)
- UBR5 (ubiquitin protein ligase E3 component n-recognin 5)
- RPS12 (ribosomal protein S12)
- SOD2 (superoxide dismutase 2)
- ERO1A (endoplasmic reticulum oxidoreductase 1 alpha)
- BHLHE40 (basic helix-loop-helix family member e40)
- SMAD3 (SMAD family member 3)
- RNF145 (ring finger protein 145)
- ITGB1 (integrin subunit beta 1)
- SMOX (spermine oxidase)
- KDM3A (lysine demethylase 3A)
- HNRNPU (heterogeneous nuclear ribonucleoprotein U)
- PGK1 (phosphoglycerate kinase 1)
- PPP1R15A (protein phosphatase 1 regulatory subunit 15A)
- NEK7 (NIMA related kinase 7)
- ETNK1 (ethanolamine kinase 1)
- HUWE1 (HECT, UBA and WWE domain containing E3 ubiquitin protein ligase 1)
- EEF2 (eukaryotic translation elongation factor 2)
- AHR (aryl hydrocarbon receptor)
- CTNNB1 (catenin beta 1)
- PLOD2 (procollagen-lysine,2-oxoglutarate 5-dioxygenase 2)
- ACTN4 (actinin alpha 4)
- GPRC5A (G protein-coupled receptor class C group 5 member A)
- BTAF1 (B-TFIID TATA-box binding protein associated factor 1)
- APP (amyloid beta precursor protein)
- SUPT5H (SPT5 homolog, DSIF elongation factor subunit)
- RPL13A (ribosomal protein L13a)
- TM9SF3 (transmembrane 9 superfamily member 3)
- RAD21 (RAD21 cohesin complex component)
- SHB (SH2 domain containing adaptor protein B)
- SMG7 (SMG7 nonsense mediated mRNA decay factor)
- ARRDC3 (arrestin domain containing 3)
- PRRC2C (proline rich coiled-coil 2C)
- SUCO (SUN domain containing ossification factor)
- CALR (calreticulin)
- TNIP1 (TNFAIP3 interacting protein 1)
- RAB8B (RAB8B, member RAS oncogene family)
- BNIP3 (BCL2 interacting protein 3)
- DHX15 (DEAH-box helicase 15)
- RPL7 (ribosomal protein L7)
- ZNF292 (zinc finger protein 292)
- SEC23A (SEC23 homolog A, COPII component)
- CTNND1 (catenin delta 1)
- FAT1 (FAT atypical cadherin 1)
- NUP58 (nucleoporin 58)
- RPS19 (ribosomal protein S19)
- PKM (pyruvate kinase M1/2)
- NAP1L1 (nucleosome assembly protein 1 like 1)
- RPS3 (ribosomal protein S3)
- HELZ (helicase with zinc finger)
- RPL23 (ribosomal protein L23)
- FBXL5 (F-box and leucine rich repeat protein 5)
- PCBP2 (poly(rC) binding protein 2)
- B4GALT5 (beta-1,4-galactosyltransferase 5)
- KMT2C (lysine methyltransferase 2C)
- HNRNPR (heterogeneous nuclear ribonucleoprotein R)
- MAP3K2 (mitogen-activated protein kinase kinase kinase 2)
- FTH1 (ferritin heavy chain 1)
- FHIP1A (FHF complex subunit HOOK interacting protein 1A)
- GOLPH3 (golgi phosphoprotein 3)
- EGLN1 (egl-9 family hypoxia inducible factor 1)
- GOLGA4 (golgin A4)
- ANLN (anillin, actin binding protein)
- HDGF (heparin binding growth factor)
- EIF4A1 (eukaryotic translation initiation factor 4A1)
- YBX1 (Y-box binding protein 1)
- SEPTIN7 (septin 7)
- UBE2D3 (ubiquitin conjugating enzyme E2 D3)
- TFG (trafficking from ER to golgi regulator)
- CENPF (centromere protein F)
- ARGLU1 (arginine and glutamate rich 1)
- RPL11 (ribosomal protein L11)
- BNIP3L (BCL2 interacting protein 3 like)
- ZFAND3 (zinc finger AN1-type containing 3)
- EIF3H (eukaryotic translation initiation factor 3 subunit H)
- LCORL (ligand dependent nuclear receptor corepressor like)
- TAX1BP1 (Tax1 binding protein 1)
- ITGA2 (integrin subunit alpha 2)
- PNN (pinin, desmosome associated protein)
- ACTR3 (actin related protein 3)
- SERINC1 (serine incorporator 1)

Decreased expression (100):
NRG1, HMGA2, CYP1B1, PTGS2, SQSTM1, ITGA1, MRPS6, SYT1, FN1, HSP90B1, RAI14, SLC5A3, LIMCH1, ZSWIM6, IFI27, ACTG1, SOX4, ZFP36L1, LOC102724023, KCNMA1, HLA-B, GRB10, ZC3HAV1, EFNA5, TAS2R14,
POTEF, GAPDH, MAML2, P4HA1, PDE4D, TRIO, PLEKHA5, AEBP2, LMNA, IGFBP3, ZBTB20, DNAH5, FOSB, S100A6, CD55, TMSB10, TENM4, SERPINE2, SOX5, TPT1, INTS6, SLC35F3, ABL2, LRMDA, ANKHD1,
STC2, CDK13, PLCB1, DDX60, ASPH, FBN1, APBB2, EGR1, PALLD, AHRR, BPTF, TMSB4X, DCBLD2, RABGEF1, NFATC2, SCD, RASAL2, TSHZ2, CADM1, DUSP6, SFRP1, SLC38A2, RANBP17, RPL35A, HSPA5,
TGFA, TM4SF1, GBE1, MMP13, IMMP2L, TMEM156, PHLDA1, SEMA4A, CUX1, USP34, RNF213, KCNQ5, PSD3, TTC28, IFI6, TCIM, GLIS3, CNIH3, EIF4G3, ATP1B1, IER3, PLIN2, FOS, IGFBP5, ANKRD28

Set: Pemetrexed_SW 900
Pemetrexed perturbation in SW 900 cell line (Tahoe Therapeutics)
